Set: CPC006 MCF7 24H-azd-7545-a-22.2
Species: Homo sapiens
Database: Enrichr library LINCS L1000 Chem Pert
Set type: genes differentially expressed after treatment with a drug or compound
Resource: https://clue.io/

Up-regulated or higher (38):
GAPDH EXOG HDC ERLIN1 MAPKBP1 ZNF148 ADH5 NPAT CTSL LSM14A OR7A5 DYNC1LI2 PGGT1B CCL5 ARHGAP26 NPRL3 CAPG MAPRE3 CBLL1 MARS1 MIIP ACTL7A ITGB3 NPHP4 ARPC2
CAD DNAJB4 RPA1 BRD3OS NPEPL1 DGCR6L DR1 KRT4 CDHR1 RREB1 ENDOU NPR2 SOS2

Down-regulated or lower (22):
- ALDH6A1 (aldehyde dehydrogenase 6 family member A1)
- ANO10 (anoctamin 10)
- ASGR1 (asialoglycoprotein receptor 1)
- ATG12 (autophagy related 12)
- BCAT1 (branched chain amino acid transaminase 1)
- CACNB2 (calcium voltage-gated channel auxiliary subunit beta 2)
- CD6 (CD6 molecule)
- CD7 (CD7 molecule)
- CDC16 (cell division cycle 16)
- DENND3 (DENN domain containing 3)
- DNAJC9 (DnaJ heat shock protein family (Hsp40) member C9)
- DUSP4 (dual specificity phosphatase 4)
- EED (embryonic ectoderm development)
- FXYD3 (FXYD domain containing ion transport regulator 3)
- GABRG2 (gamma-aminobutyric acid type A receptor subunit gamma2)
- GUCY1A2 (guanylate cyclase 1 soluble subunit alpha 2)
- IRF5 (interferon regulatory factor 5)
- KRT31 (keratin 31)
- PIN1 (peptidylprolyl cis/trans isomerase, NIMA-interacting 1)
- PTPRK (protein tyrosine phosphatase receptor type K)
- TOR1A (torsin family 1 member A)
- WASF3 (WASP family member 3)
